Organism: Homo sapiens
Source: Enrichr library LINCS L1000 Chem Pert
Set type: genes differentially expressed after treatment with a drug or compound
Resource: https://clue.io/

Up-regulated or higher (95):
- AASS (aminoadipate-semialdehyde synthase)
- ABCA5 (ATP binding cassette subfamily A member 5)
- ABCA6 (ATP binding cassette subfamily A member 6)
- ADAMTS7 (ADAM metallopeptidase with thrombospondin type 1 motif 7)
- AKR1B1 (aldo-keto reductase family 1 member B)
- ALDH18A1 (aldehyde dehydrogenase 18 family member A1)
- AMDHD2 (amidohydrolase domain containing 2)
- ANKRD10 (ankyrin repeat domain 10)
- AP2S1 (adaptor related protein complex 2 subunit sigma 1)
- APOE (apolipoprotein E)
- AQP1 (aquaporin 1 (Colton blood group))
- ARHGEF3 (Rho guanine nucleotide exchange factor 3)
- ARIH2 (ariadne RBR E3 ubiquitin protein ligase 2)
- ASGR2 (asialoglycoprotein receptor 2)
- ASXL2 (ASXL transcriptional regulator 2)
- ATP11A (ATPase phospholipid transporting 11A)
- BAP1 (BRCA1 associated deubiquitinase 1)
- BCLAF1 (BCL2 associated transcription factor 1)
- BRWD1 (bromodomain and WD repeat domain containing 1)
- BTD (biotinidase)
- C11orf71 (chromosome 11 open reading frame 71)
- CACNG4 (calcium voltage-gated channel auxiliary subunit gamma 4)
- CACNG5 (calcium voltage-gated channel auxiliary subunit gamma 5)
- CALU (calumenin)
- CAPN10 (calpain 10)
- CAPZA2 (capping actin protein of muscle Z-line subunit alpha 2)
- CASP10 (caspase 10)
- CCDC59 (coiled-coil domain containing 59)
- CCL25 (C-C motif chemokine ligand 25)
- CCR9 (C-C motif chemokine receptor 9)
- CDC40 (cell division cycle 40)
- CDC6 (cell division cycle 6)
- CDK11A (cyclin dependent kinase 11A)
- CENPF (centromere protein F)
- CEP76 (centrosomal protein 76)
- CHD8 (chromodomain helicase DNA binding protein 8)
- CHI3L1 (chitinase 3 like 1)
- CIAO3 (cytosolic iron-sulfur assembly component 3)
- CILP (cartilage intermediate layer protein)
- CREM (cAMP responsive element modulator)
- CTRL (chymotrypsin like)
- CYLD (CYLD lysine 63 deubiquitinase)
- DDX28 (DEAD-box helicase 28)
- DHPS (deoxyhypusine synthase)
- EGF (epidermal growth factor)
- EHD3 (EH domain containing 3)
- EIF4EBP2 (eukaryotic translation initiation factor 4E binding protein 2)
- ELAC1 (elaC ribonuclease Z 1)
- ELAC2 (elaC ribonuclease Z 2)
- ELF5 (E74 like ETS transcription factor 5)
- FGA (fibrinogen alpha chain)
- FGF5 (fibroblast growth factor 5)
- G3BP1 (G3BP stress granule assembly factor 1)
- GABRB3 (gamma-aminobutyric acid type A receptor subunit beta3)
- GABRG2 (gamma-aminobutyric acid type A receptor subunit gamma2)
- GNPDA1 (glucosamine-6-phosphate deaminase 1)
- GOLGA2 (golgin A2)
- GPR107 (G protein-coupled receptor 107)
- GUCY1A2 (guanylate cyclase 1 soluble subunit alpha 2)
- GUF1 (GTP binding elongation factor GUF1)
- HAX1 (HCLS1 associated protein X-1)
- HCFC2 (host cell factor C2)
- HLF (HLF transcription factor, PAR bZIP family member)
- HNF4G (hepatocyte nuclear factor 4 gamma)
- HNRNPAB (heterogeneous nuclear ribonucleoprotein A/B)
- HOMER2 (homer scaffold protein 2)
- HYOU1 (hypoxia up-regulated 1)
- JPT2 (Jupiter microtubule associated homolog 2)
- KBTBD2 (kelch repeat and BTB domain containing 2)
- LMCD1 (LIM and cysteine rich domains 1)
- LOXL3 (lysyl oxidase like 3)
- LYRM9 (LYR motif containing 9)
- MAP2K5 (mitogen-activated protein kinase kinase 5)
- MVB12B (multivesicular body subunit 12B)
- NABP1 (nucleic acid binding protein 1)
- NOX4 (NADPH oxidase 4)
- P4HTM (prolyl 4-hydroxylase, transmembrane)
- PDE4A (phosphodiesterase 4A)
- PGRMC1 (progesterone receptor membrane component 1)
- PPP1CC (protein phosphatase 1 catalytic subunit gamma)
- PRCP (prolylcarboxypeptidase)
- PREPL (prolyl endopeptidase like)
- PWP1 (PWP1 homolog, endonuclein)
- REG1CP (regenerating family member 1 gamma, pseudogene)
- RNF167 (ring finger protein 167)
- SH3BP5 (SH3 domain binding protein 5)
- SORBS3 (sorbin and SH3 domain containing 3)
- SYK (spleen associated tyrosine kinase)
- TMCO1 (transmembrane and coiled-coil domains 1)
- UBE2A (ubiquitin conjugating enzyme E2 A)
- UTP14A (UTP14A small subunit processome component)
- VAPB (VAMP associated protein B and C)
- XBP1 (X-box binding protein 1)
- XPO7 (exportin 7)
- XYLB (xylulokinase)

Down-regulated or lower (81):
- ACSL5 (acyl-CoA synthetase long chain family member 5)
- ACTL7A (actin like 7A)
- ADAMTS2 (ADAM metallopeptidase with thrombospondin type 1 motif 2)
- ADAR (adenosine deaminase RNA specific)
- ADH5 (alcohol dehydrogenase 5 (class III), chi polypeptide)
- AFF1 (ALF transcription elongation factor 1)
- AGXT (alanine--glyoxylate aminotransferase)
- AKT1 (AKT serine/threonine kinase 1)
- ALG12 (ALG12 alpha-1,6-mannosyltransferase)
- ANK2 (ankyrin 2)
- APOOL (apolipoprotein O like)
- APRT (adenine phosphoribosyltransferase)
- ARMCX6 (armadillo repeat containing X-linked 6)
- ATF7IP (activating transcription factor 7 interacting protein)
- ATP8B2 (ATPase phospholipid transporting 8B2)
- BABAM2 (BRISC and BRCA1 A complex member 2)
- BMAL1 (basic helix-loop-helix ARNT like 1)
- CD6 (CD6 molecule)
- CDKN2D (cyclin dependent kinase inhibitor 2D)
- CDV3 (CDV3 homolog)
- CEP135 (centrosomal protein 135)
- COX8A (cytochrome c oxidase subunit 8A)
- CRY2 (cryptochrome circadian regulator 2)
- CRYGC (crystallin gamma C)
- CTRB2 (chymotrypsinogen B2)
- CUL4B (cullin 4B)
- CYP2W1 (cytochrome P450 family 2 subfamily W member 1)
- DAPK1 (death associated protein kinase 1)
- DAXX (death domain associated protein)
- DHRS2 (dehydrogenase/reductase 2)
- DMAC2 (distal membrane arm assembly component 2)
- DNASE2 (deoxyribonuclease 2, lysosomal)
- DNMT3L (DNA methyltransferase 3 like)
- ELAVL4 (ELAV like RNA binding protein 4)
- EML3 (EMAP like 3)
- ERG28 (ergosterol biosynthesis 28 homolog)
- FAHD2A (fumarylacetoacetate hydrolase domain containing 2A)
- GABRP (gamma-aminobutyric acid type A receptor subunit pi)
- GFAP (glial fibrillary acidic protein)
- GNL3L (G protein nucleolar 3 like)
- GPRASP3 (G protein-coupled receptor associated sorting protein family member 3)
- HBS1L (HBS1 like translational GTPase)
- HEPH (hephaestin)
- HGFAC (HGF activator)
- HSPH1 (heat shock protein family H (Hsp110) member 1)
- IL17RC (interleukin 17 receptor C)
- INSL6 (insulin like 6)
- IQGAP1 (IQ motif containing GTPase activating protein 1)
- KDELR2 (KDEL endoplasmic reticulum protein retention receptor 2)
- KPLCE (KPRP N-terminal and LCE C-terminal like protein)
- LINC01565 (long independently transcribed non-coding RNA 1565)
- MAP2K2 (mitogen-activated protein kinase kinase 2)
- MELK (maternal embryonic leucine zipper kinase)
- MTCL1 (microtubule crosslinking factor 1)
- MTMR7 (myotubularin related protein 7)
- NAV2 (neuron navigator 2)
- NCR3 (natural cytotoxicity triggering receptor 3)
- NPHS2 (NPHS2 stomatin family member, podocin)
- NR0B1 (nuclear receptor subfamily 0 group B member 1)
- NR0B2 (nuclear receptor subfamily 0 group B member 2)
- NRIP3 (nuclear receptor interacting protein 3)
- NRXN2 (neurexin 2)
- OXCT1 (3-oxoacid CoA-transferase 1)
- PRUNE1 (prune exopolyphosphatase 1)
- PSMD10 (proteasome 26S subunit, non-ATPase 10)
- RPL18 (ribosomal protein L18)
- RRAGA (Ras related GTP binding A)
- RRN3 (RNA polymerase I transcription factor RRN3)
- SGF29 (SAGA complex associated factor 29)
- SPINK2 (serine peptidase inhibitor Kazal type 2)
- TBP (TATA-box binding protein)
- TFAP2A (transcription factor AP-2 alpha)
- TOX4 (TOX high mobility group box family member 4)
- ZNF783 (zinc finger protein 783)
- ZNF787 (zinc finger protein 787)
- ZNF79 (zinc finger protein 79)
- ZNHIT2 (zinc finger HIT-type containing 2)
- ZNHIT3 (zinc finger HIT-type containing 3)
- ZNHIT6 (zinc finger HIT-type containing 6)
- ZSCAN12 (zinc finger and SCAN domain containing 12)
- ZYX (zyxin)

Gene list: CPC006 HCC515 24H-gemcitabine-0.08
